Organism: Homo sapiens
Source: Enrichr library LINCS L1000 CRISPR KO Consensus Sigs
Set type: genes differentially expressed after knockdown, knockout, mutation or overexpression of the named gene
Resource: https://maayanlab.cloud/sigcom-lincs/#/Download

Up-regulated or higher (245):
HILPDA, WLS, DKK3, HMOX1, P4HA2, PTPRK, KRT8, PLEKHA5, ZNF652, MBOAT7, ARHGDIB, NRIP1, DSP, DLK1, ABLIM1, ALCAM, HSPH1, CSRP2, AEBP1, ISG15, BANP, TM4SF4, SEC14L1, IL32, ACOT7,
HSPA6, MYBPC1, RRAD, NNMT, CD59, RNASE1, COL4A5, DNM1L, PLXND1, NUDT9, GJA1, IL33R, NES, AKAP12, COL18A1, PLAU, TBX3, ISLR, DOCK9, ELF1, DNAJC1, ELOVL5, SCG5, PDE4B, CA2,
DNMT3A, LRRN3, TFPI, GATM, PLPP3, FXR1, USP18, IFI6, AK4, FRZB, CXCL2, CPE, ETNPPL, BST2, MAF, EIF5A, FXYD1, LIMCH1, SORL1, PFKP, SORBS2, OFD1, ALPL, EZR, AMPH,
SYBU, TENT5A, NQO2, CSRP1, HMGA1, ANXA3, NLRP2, EVL, IGF1, STK10, TRIM22, NID2, PHF11, RHOF, COG2, IFI27, HERC6, MT1M, HOMER3, CDKN1A, LOXL2, GPI, ASS1, COL16A1, MICAL2,
LAMC2, IMPA1, KAZN, LTBP2, GSTZ1, TNFAIP6, ADO, MFAP2, HSPB8, GALNT7, GRAMD2B, TFPI2, MTUS1, AP2M1, IL6, CH25H, CCNB1, RALBP1, SLC15A2, MARCKSL1, EGFL6, HOPX, MTTP, SERPINI1, GAL,
RASIP1, ZHX2, KCNJ16, ADAM12, SLITRK5, MTCL1, SMAP1, TIE1, CLC, SPINT2, CDH5, PSMD10, TSPAN8, SERPINB9, SMC1A, VAT1, SERPINB1, HSPA8, DACT1, RBP1, CYP2J2, IFI44, PGGHG, TCIM, CHN1,
CNTNAP2, PWP1, GOLGA8H, AMIGO2, BHLHE41, SKAP2, MX1, VAMP8, HGS, CAPRIN2, SLC7A11, TACSTD2, NPY1R, SMYD2, TRIB3, ITSN2, KDM3A, SLC25A13, TSPYL5, CDR2L, SLC1A1, CXCR4, EDNRA, SLC5A6, GPR37,
GATA3, POU4F1, NDNF, HPGD, CHAC1, EGR3, ITPR3, PGLS, MOCOS, CNTN1, OAS2, MKNK1, ELL2, CD40, DNAJA3, HGD, KRT7, NMI, NEFH, HOXC6, MAST4, MCAM, AGT, DHRS2, DRC9,
KCNK3, AQP3, EDNRB, TBX2, COL14A1, EGR2, HERC5, ASNS, COL4A2, FXYD5, IFIT1, PCSK6, EPCAM, CREM, SLC4A4, MAGEA6, PTN, IFIT3, ABCG2, GREM2, DNAJC12, QPCT, TUBB2A, JAK1, REX1BD,
NCALD, SORD, ALDH5A1, MYO1B, SLC38A2, LYPLA1, CST1, PDLIM4, ADAMTS5, SLC37A4, SNAP23, PAWR, LUM, ATF3, PLK2, NR3C1, SERPINB6, BAG3, ENPEP, HEPH

Down-regulated or lower (247):
HBB, ASAP2, CD177, RNF114, MFAP5, KRT15, PRKAR2B, EIF4G1, GAPDH, MYCN, ZNF91, CD9, CCND2, SUB1, GATA6, EMX2, ELP1, MUC1, CXCL9, GPC1, KCNQ2, IDH1, TUBB6, EXT1, S100A9,
DTX4, IPO13, CITED2, E2F2, DPT, ZW10, DDHD2, MUC5B, WFDC2, PTGER3, SCGB2A1, TM9SF4, CEACAM5, SNTB1, CEACAM6, CENPU, PLIN1, CD2, SQLE, USP7, FBN2, ADORA2B, CP, KDELR3, GNAS,
FOXF1, ALDH3A1, TMEM158, DTL, ACSL4, NACC2, TVP23B, LST1, FGFBP1, TMPRSS4, TYMS, YWHAB, ADCY9, RPS4Y1, KRT23, MYB, ASPH, S100A6, SATB2, DCAF16, ISOC1, MCTP1, MAOA, SUPV3L1, TIMM22,
CYBB, FEN1, PARM1, CD3D, PKIG, SOCS2, OXCT1, ACAT1, RNH1, CASP2, SPINK1, CDK2AP1, LMNB1, RAB40B, RARRES1, CD14, KDM5D, NOVA1, DMXL2, GZMK, GSR, PRR7, SCNN1A, MFF, PCLAF,
NME3, AKR1B10, SIK2, PTCH1, COLEC12, CCR2, DHRS9, ACTG2, TSPAN7, PCP4, DDX3Y, PNMA8A, ARHGEF10, CLU, ALDH2, LPL, BPIFA1, CFD, FSD1, CD44, LGALS4, KLK11, CDHR1, CFP, AKR1C2,
GAS1, RTN3, CLCA4, KLF5, ADAM9, RAB11FIP1, PECR, CTNND1, B4GALT5, PLCB4, CFTR, S100A8, HMGB2, EIF1AY, ARFGEF2, OLFM4, KCNJ4, LRRC8D, FABP4, PEG10, SCD, CCL20, CD200, ADM, AURKA,
ITGA4, ADAP1, SLC24A3, FHL1, ALDH3A2, FLNA, NKG7, KRT13, IGFBP5, ID1, HMGCR, KIF11, FAM171A1, CXCL10, PLCB1, ADAMDEC1, TFF3, TPD52L2, FBXL7, INSIG1, ATP11B, DPYD, ADH1B, SLPI, EPHX1,
CRABP2, PITX1, BLNK, AOC1, SLC39A6, INAVA, CAPN1, PYCARD, LGALS3, GLB1L2, APMAP, DPM1, MZB1, GNE, AHNAK, HELLS, AKR1C1, ZNF217, ACAD8, NDRG1, CEACAM7, KLHL21, UBE2C, DHRS3, PCNA,
KCTD12, TIMP3, PRKCB, OCA2, COTL1, FADS1, OLFM1, RRBP1, HACD3, CYB561, SERPINF1, ZMYND8, ATP10B, PIGR, COG7, ADIPOQ, XPO7, NOX1, CASP1, CTSB, NOTCH1, PNPLA2, SPINK5, PFDN4, FERMT1,
CA12, YKT6, A2M, UBE2D1, CCL19, LEFTY1, PPP1R1A, TMEM123, TENT5C, RBM47, RGS19, APOD, ACSL1, EMP1, RNF130, USP9Y, BRD2, SFRP1, RDH11, NUPR1, CYBA, SLC47A1

Gene list: HCK
